# TFAP4

Organism: Homo sapiens
Source: Harmonizome dataset CM4AI KOLF21J CRISPRi Gene Perturbation Atlas
Set type: gene perturbation
Association: gene-gene perturbation associations by differential expression of gene A following perturbation of gene B
Measurement: gene expression by RNA-seq

transcription factor AP-4 (activating enhancer binding protein 4). Transcription factors of the basic helix-loop-helix-zipper (bHLH-ZIP) family contain a basic domain, which is used for DNA binding, and HLH and ZIP domains, which are used for oligomerization. Transcription factor AP4 activates both viral and cellular genes by binding to the symmetrical DNA sequence CAGCTG (Mermod et al., 1988 [PubMed 2833704]; Hu et al., 1990 [PubMed 2123466]).[supplied by OMIM, Jul 2009] (NCBI Entrez Gene Database, 7023)

Increased expression (246):
PGAM4, IMPG1, TBC1D26, PRDM6, MRLN, DHRS7C, ARMC12, STARD6, CXCL16, TMEM236, NR1I3, C17orf107, COX7A1, ATP13A4, SIX2, LENG8, SCIN, SIGLEC9, LAMB3, CRHBP, NLRP6, CFAP276, ITGA8, FXYD2, TMEM184A,
DMRTC1B, AADACL3, GALP, PAX3, CCL5, PERM1, APLN, SIRPB2, ZNF404, TCHH, OR5K1, PRELP, TMEM176B, SDR9C7, LILRB4, SIGLEC5, ABCA4, RFPL2, RPS6KA6, MYO1G, CLCN2, ZAP70, RPEL1, SPACA1, SLC9C2,
GABRA6, C1orf141, TRPM1, PRSS21, TEN1, ASB14, MUSK, SPAG6, GPAT2, PRR29, IZUMO3, SPMIP11, GBP6, CCER2, KRT86, COL3A1, BDKRB1, FOXC2, RAB3B, MYL10, OR52E5, ERVW-1, NIPSNAP2, FAM237A, H3C13,
CD8B2, CTXND1, LHFPL7, IHO1, ARMH2, DNAAF6, GK3, OR8G1, ZNF705A, IL36G, OR2A1, TAS2R31, TBX20, LURAP1L, UCN, PROKR1, AKAP12, ROBO4, GGT5, PCDHB12, OR7D2, NDP, MSGN1, RNF183, IGF1R,
MIP, LEF1, IL31RA, AASS, PI16, CEACAM21, STAB1, KLRB1, CYSLTR1, CYP1A1, KLF4, SLC7A9, PLET1, F2RL2, HUS1B, PSKH2, MAB21L2, EMP1, UBQLNL, CDC20B, COL17A1, CABP5, VAX2, TP53AIP1, MYF5,
CCL27, KCNK3, ABCG8, UBALD1, C18orf63, EXTL1, FAM209A, URAD, SIGLEC11, GSTA1, CTRB1, IFI30, DCT, TRIM7, NYX, KCNA2, ABI2, CLEC18B, STRC, ANKRD55, SLC4A1, LMOD2, ISLR, KCNN4, SOD1,
COMP, CHI3L2, PCDH12, PLA1A, TBX1, UTS2R, FGB, CHST5, OR2V1, TMPRSS12, PSMA8, ABHD1, PLA2G1B, SYTL4, RTN4RL1, MLC1, NPAS4, NUTM2F, POTEA, NUTM2A, LRRC74B, TMPRSS13, OR10G3, KCNK16, SLX1A,
SMYD1, PHOSPHO1, ST18, ACKR2, ACSM5, DNAJC22, SEMA3E, AP1S1, SHISA7, SCN7A, DAXX, NTSR1, TACC3, GYPC, CHFR, NPM3, RASGRF2, SYNDIG1L, COQ9, PUSL1, CYSRT1, KIAA1958, TACC2, MAPK8IP2, COBL,
TNFAIP3, GALNT6, BCL2L11, RNPS1, SPIN1, MED8, RPS6KA5, XKR4, VDR, PIP5KL1, RND3, DEK, ISY1, THYN1, MFAP4, XRCC3, RPL26L1, PTK2, ZNF737, ZNF687, NXPH1, PWWP2A, CSNK1E, RNASEH2A, ZIC3,
TERF2IP, ITGB3BP, MAP2, FBXO46, GPATCH2L, KDM3A, GRB14, MFF, LPIN1, LYSMD3, IL27RA, HECTD1, ISCU, SLC6A9, SLC20A1, SRP54, ADAM9, EPS15L1, BLOC1S2, GALNT2, USF2

Decreased expression (127):
- ADGRL4 (adhesion G protein-coupled receptor L4)
- H3C1 (H3 clustered histone 1)
- RAMP1 (receptor activity modifying protein 1)
- ZNF311 (zinc finger protein 311)
- KIAA0825 (KIAA0825)
- CERCAM (cerebral endothelial cell adhesion molecule)
- BOD1 (biorientation of chromosomes in cell division 1)
- PHF8 (PHD finger protein 8)
- EXOC8 (exocyst complex component 8)
- PCDHGB7 (protocadherin gamma subfamily B, 7)
- LMNA (lamin A/C)
- BRD8 (bromodomain containing 8)
- POU6F2 (POU class 6 homeobox 2)
- SLC12A4 (solute carrier family 12 member 4)
- TSPAN5 (tetraspanin 5)
- COQ2 (coenzyme Q2, polyprenyltransferase)
- RAB33B (RAB33B, member RAS oncogene family)
- MARCHF1 (membrane associated ring-CH-type finger 1)
- RPL27 (ribosomal protein L27)
- PCSK2 (proprotein convertase subtilisin/kexin type 2)
- FBXO22 (F-box protein 22)
- A2ML1 (alpha-2-macroglobulin like 1)
- ARHGAP9 (Rho GTPase activating protein 9)
- PYDC1 (pyrin domain containing 1)
- SERTAD4 (SERTA domain containing 4)
- CPED1 (cadherin like and PC-esterase domain containing 1)
- PLXNB1 (plexin B1)
- SYCE3 (synaptonemal complex central element protein 3)
- WDR46 (WD repeat domain 46)
- PSMB10 (proteasome 20S subunit beta 10)
- IFT70B (intraflagellar transport 70B)
- HSPA12B (heat shock protein family A (Hsp70) member 12B)
- CCNB3 (cyclin B3)
- FAM167A (family with sequence similarity 167 member A)
- GDPD4 (glycerophosphodiester phosphodiesterase domain containing 4)
- LOC122539214 (Zinc finger protein LOC122539214)
- HTR7 (5-hydroxytryptamine receptor 7)
- COL7A1 (collagen type VII alpha 1 chain)
- RAD21 (RAD21 cohesin complex component)
- ADAM29 (ADAM metallopeptidase domain 29)
- CALHM3 (calcium homeostasis modulator 3)
- PENK (proenkephalin)
- MUC1 (mucin 1, cell surface associated)
- HGD (homogentisate 1,2-dioxygenase)
- OSGIN1 (oxidative stress induced growth inhibitor 1)
- LRG1 (leucine rich alpha-2-glycoprotein 1)
- KCNJ2 (potassium inwardly rectifying channel subfamily J member 2)
- IFI16 (interferon gamma inducible protein 16)
- GVQW3 (GVQW motif containing 3)
- TCEA3 (transcription elongation factor A3)
- CFAP126 (cilia and flagella associated protein 126)
- TIGD3 (tigger transposable element derived 3)
- RFFL (ring finger and FYVE like domain containing E3 ubiquitin protein ligase)
- S100A14 (S100 calcium binding protein A14)
- SPACDR (sperm acrosome developmental regulator)
- FZD1 (frizzled class receptor 1)
- CDC42SE1 (CDC42 small effector 1)
- ISOC1 (isochorismatase domain containing 1)
- TIAL1 (TIA1 cytotoxic granule associated RNA binding protein like 1)
- DIPK1B (divergent protein kinase domain 1B)
- RPS25 (ribosomal protein S25)
- PDIA4 (protein disulfide isomerase family A member 4)
- TIGD6 (tigger transposable element derived 6)
- RPL27A (ribosomal protein L27a)
- CYC1 (cytochrome c1)
- NEURL1B (neuralized E3 ubiquitin protein ligase 1B)
- TFAP4 (transcription factor AP-4)
- FERMT3 (FERM domain containing kindlin 3)
- RBM4 (RNA binding motif protein 4)
- SHISAL2A (shisa like 2A)
- SERP2 (stress associated endoplasmic reticulum protein family member 2)
- EMC7 (ER membrane protein complex subunit 7)
- GPAA1 (glycosylphosphatidylinositol anchor attachment 1)
- THADA (THADA armadillo repeat containing)
- MRTO4 (MRT4 homolog, ribosome maturation factor)
- CSRNP1 (cysteine and serine rich nuclear protein 1)
- PFN1 (profilin 1)
- MACROD2 (mono-ADP ribosylhydrolase 2)
- FXR2 (FMR1 autosomal homolog 2)
- NRP1 (neuropilin 1)
- DTD1 (D-aminoacyl-tRNA deacylase 1)
- TZMP1 (transition zone microprotein 1)
- CCBE1 (collagen and calcium binding EGF domains 1)
- UBE3D (ubiquitin protein ligase E3D)
- OSBPL1A (oxysterol binding protein like 1A)
- CD247 (CD247 molecule)
- ACTA1 (actin alpha 1, skeletal muscle)
- DNPH1 (2'-deoxynucleoside 5'-phosphate N-hydrolase 1)
- KLHL2 (kelch like family member 2)
- ADIPOR2 (adiponectin receptor 2)
- CHTF18 (chromosome transmission fidelity factor 18)
- DCAF7 (DDB1 and CUL4 associated factor 7)
- ZNF846 (zinc finger protein 846)
- LSM10 (LSM10, U7 small nuclear RNA associated)
- PPP1R3F (protein phosphatase 1 regulatory subunit 3F)
- BCL2L14 (BCL2 like 14)
- WWC3 (WWC family member 3)
- TBXA2R (thromboxane A2 receptor)
- EOLA1 (endothelium and lymphocyte associated ASCH domain 1)
- RBM47 (RNA binding motif protein 47)
- PPP1R3E (protein phosphatase 1 regulatory subunit 3E)
- CRK (CRK proto-oncogene, adaptor protein)
- MED28 (mediator complex subunit 28)
- GLDC (glycine decarboxylase)
- LEFTY1 (left-right determination factor 1)
- SYNE1 (spectrin repeat containing nuclear envelope protein 1)
- CFAP119 (cilia and flagella associated protein 119)
- FAHD2A (fumarylacetoacetate hydrolase domain containing 2A)
- SIPA1L3 (signal induced proliferation associated 1 like 3)
- CTDSPL (CTD small phosphatase like)
- CYB561 (cytochrome b561)
- PDE4C (phosphodiesterase 4C)
- RAB19 (RAB19, member RAS oncogene family)
- MTMR10 (myotubularin related protein 10)
- TTC9 (tetratricopeptide repeat domain 9)
- ATG16L1 (autophagy related 16 like 1)
- AIF1L (allograft inflammatory factor 1 like)
- PPP1R16A (protein phosphatase 1 regulatory subunit 16A)
- RNPEPL1 (arginyl aminopeptidase like 1)
- PFKL (phosphofructokinase, liver type)
- CYREN (cell cycle regulator of NHEJ)
- DMGDH (dimethylglycine dehydrogenase)
- DNAH17 (dynein axonemal heavy chain 17)
- EDF1 (endothelial differentiation related factor 1)
- MFSD6 (major facilitator superfamily domain containing 6)
- ERG (ETS transcription factor ERG)
- BEND3 (BEN domain containing 3)
